Set: ABL1.LCK.SRC.YES1 CPC013 SKB 24H:BRD-K19540840-001-01-1:10
Species: Homo sapiens
Database: KEA3, L1000FWD kinase drug targets library
Content: genes that change under drugs that target the kinase (L1000)

Genes (448):
RELN, CDH2, RIPK2, ALCAM, RIMBP2, FRY, LUM, CDC25B, TGFA, EPHX1, AXL, RGS13, OPHN1, RNASE4, CAV2, TNFRSF12A, MICALL1, NRN1, AQP1, LTF, PLAT, CA12, TUBB6, EBP, DIAPH2,
SLC7A8, PSMD10, MIR22HG, POU2AF1, PSMB8, TRAPPC2L, NEAT1, PALLD, SEL1L3, ETFB, CXCL14, NETO2, LAPTM4B, CCL21, INSM1, RBP4, FJX1, TPSB2, AOC1, CXCL13, APOC1, ADH1B, ARRB2, POR, NAPA,
CXCL8, DEPTOR, CXCL9, NEDD4, GSTA4, PDIA4, ALDH2, LEPR, MAP2K3, CCN1, TIPARP, SFTPB, S100A7, MS4A1, SLA, MMD, ASAH1, CD163, VEGFC, WEE1, FKBP14, RAC2, IGL, SERPINE1, CDKN2C,
GNAS, KRT23, HMGCS1, PDZK1IP1, SLC20A1, MFAP4, DSG3, FDFT1, MEF2C, ACAT2, TIMP3, ANG, ALDOC, RTN1, TOP1, AUH, FTSJ1, SKIC8, TRIM22, HBEGF, CBFB, NDUFV2, RGS2, PMEL, FABP5,
IRS2, TGFBR2, LAMC2, COTL1, NTM, SYNCRIP, TMEM135, REG1A, DHCR7, HSPB2, RAPGEF2, CCL19, ZNF586, CEACAM6, FAR2, SDF2L1, GPM6A, BNC2, SPINK1, INHBA, PARP2, KRT17, TGFB2, HS3ST3A1, AUTS2,
IGFBP3, NRG1, CSRP1, MSRB1, ESR1, RARRES2, SMPDL3A, ZBTB20, AIM2, NDUFA6, CX3CR1, CHN2, MBD2, ITPKB, G0S2, PDZRN3, ENTPD4, SQOR, NAMPT, ACLY, PTHLH, PAPSS1, ICAM1, CTSZ, FXYD2,
PFDN2, SLC25A32, RPS11, CHI3L1, AMIGO2, FADS1, MID1, ELF5, GABRP, PTPRC, SLC39A6, FHL1, SPR, KRT14, PCLAF, AHR, ANXA3, CR2, SFRP1, ADAMDEC1, BSG, AMACR, TNIK, TMEM97, CAPN2,
PHLDA1, IGHD, AREG, SQLE, CDC42, NOLC1, AKR1C3, PTP4A3, DDC, UNC13B, ASAP2, LRRFIP1, KRT7, SLC12A7, EMX2, PLAGL1, CLEC2B, MPO, SLC16A6, DYNLT3, GK, FCGBP, PLAU, EGR1, TACSTD2,
PRKAR2B, KPNA2, NSUN5P2, ANO3, WDR1, TIMM9, SPRY1, WNT5A, CFB, TYRP1, EDEM1, IL32, RFC2, TRD, KRT15, TTC39A, SMURF2, AMFR, HSD17B11, SLC5A3, LSS, UAP1, ALDH3A2, ZBED2, RRAS2,
SSR3, ANO1, CEP55, PELI2, IFITM1, IRS1, ARSL, KCNJ2, IDH3B, LIMS1, CDKN1C, LPL, MMP1, GPX3, PMP22, CYP51A1, CD27, KRT18, PHLDA2, STK17A, TNC, ACSS3, MAOA, MAF, TNKS2,
FGG, EPHA3, IGHM, VAMP8, BANK1, C1S, IGLV3-19, DCT, CES1, SLCO4C1, COX7B, MICAL2, GLUL, BHLHE40, FASN, CLU, LDHB, PLAUR, MYO1D, TENT5A, DDX21, SLC31A2, C1R, GPNMB, COL3A1,
MTUS1, SPOCK2, EAF2, TFDP2, NQO1, EGR3, STAP1, MLPH, THBS1, PRUNE2, DKK1, MAGEA3, TPSAB1, CMAHP, HPGD, ISG20, SOX10, MYOF, SLC30A1, WWOX, CPVL, SERPINE2, KCNN4, PNMA2, MSMO1,
EDNRB, ST3GAL5, GPRC5A, CD99, FAM171A1, AGT, PGGHG, TSPAN8, MAN1A1, NSUN5P1, ITGB3, CCND1, ALDH1A3, HMGA2, H2AC6, TMT1A, DPP4, RORA, MAGEA6, NEBL, WFDC2, CYP1A1, LSP1, TSPAN12, PAX6,
IGBP1, TMED9, SLCO4A1, FHL2, DCN, PCSK1, BEX4, HMOX1, MMP9, FZD6, ELK3, SELENOP, DCLK1, ELANE, LACTB2, ARHGAP29, PCP4, EHD3, GALNT12, ADAM19, STEAP1, IMPA2, LPIN1, SELENBP1, ARPC5L,
AMOTL2, CPE, CPB1, TPCN1, PLSCR3, SOX17, SREBF1, FGB, ZNF365, INSIG1, COL10A1, FADS2, MSLN, EPHA2, BIN1, PLBD1, DNMT1, ME2, TBC1D16, FMOD, SCD, DOCK10, NPC1, COL6A2, DHCR24,
SOD2, SOX11, COCH, GATM, MYBL1, FGA, MPC1, S100A11, AKR7A2, H2BC5, NMU, ZFP36L2, CSF2RB, HSPA5, SERPINF1, COL11A1, DUSP6, IER3, FBN1, EREG, TGFBR3, SCGB2A1, CEP68, STS, GRB14,
PEG10, PKIG, NR4A2, IQGAP2, AKR1C2, IDI1, ADH5, PDGFC, IGFBP4, FGFR3, CCND2, ABCA1, GPX2, AKR1B10, PDIA3, CKB, FOSL1, ANK2, CELF2, NUP98, ACOX2, CRYAB, BCHE, NT5E, ESD,
TM9SF3, ITGA6, SLC4A4, ACP2, GLIPR1, KLK6, TRDV3, EPHX2, FAM3C, DBI, ATF5, COLEC12, BDNF, CLDN8, COL8A1, ANXA1, CTSK, SCGB2A2, CYB5A, LTBP2, NR2F2, SLC25A4, CAT
